# hemicholinium-5339

Organism: Homo sapiens
Source: Harmonizome dataset CMAP Signatures of Differentially Expressed Genes for Small Molecules
Set type: small molecule perturbation
Association: gene-small molecule associations by differential expression of gene following small molecule perturbation
Measurement: gene expression by microarray

Increased expression (99):
- ACBD4 (acyl-CoA binding domain containing 4)
- ADAM22 (ADAM metallopeptidase domain 22)
- ADORA1 (adenosine A1 receptor)
- ADTRP (androgen dependent TFPI regulating protein)
- AK2 (adenylate kinase 2)
- ARID3B (AT-rich interaction domain 3B)
- BAZ2A (bromodomain adjacent to zinc finger domain 2A)
- BICD1 (BICD cargo adaptor 1)
- BMP4 (bone morphogenetic protein 4)
- BTN2A1 (butyrophilin subfamily 2 member A1)
- CCDC85C (coiled-coil domain containing 85C)
- CEACAM6 (CEA cell adhesion molecule 6)
- CNPPD1 (cyclin Pas1/PHO80 domain containing 1)
- CRYBB2P1 (crystallin beta B2 pseudogene 1)
- DHRS3 (dehydrogenase/reductase 3)
- DRD1 (dopamine receptor D1)
- E2F4 (E2F transcription factor 4)
- ELF4 (E74 like ETS transcription factor 4)
- ELP1 (elongator acetyltransferase complex subunit 1)
- FH (fumarate hydratase)
- FLNA (filamin A)
- FZR1 (fizzy and cell division cycle 20 related 1)
- GAL (galanin and GMAP prepropeptide)
- GAS6 (growth arrest specific 6)
- GLP1R (glucagon like peptide 1 receptor)
- GMIP (GEM interacting protein)
- HADHA (hydroxyacyl-CoA dehydrogenase trifunctional multienzyme complex subunit alpha)
- HDAC11 (histone deacetylase 11)
- HERC3 (HECT and RLD domain containing E3 ubiquitin protein ligase 3)
- HFE (homeostatic iron regulator)
- HIP1 (huntingtin interacting protein 1)
- HOXA4 (homeobox A4)
- HS2ST1 (heparan sulfate 2-O-sulfotransferase 1)
- HSPA1L (heat shock protein family A (Hsp70) member 1 like)
- IFFO1 (intermediate filament family orphan 1)
- IL17RA (interleukin 17 receptor A)
- INAVA (innate immunity activator)
- INPP5B (inositol polyphosphate-5-phosphatase B)
- ITGA3 (integrin subunit alpha 3)
- ITSN1 (intersectin 1)
- KAT8 (lysine acetyltransferase 8)
- KIF3C (kinesin family member 3C)
- KPNA6 (karyopherin subunit alpha 6)
- LINC03124 (long independently transcribed non-coding RNA 3124)
- LY86 (lymphocyte antigen 86)
- MAP2K7 (mitogen-activated protein kinase kinase 7)
- MAP4 (microtubule associated protein 4)
- MRPS12 (mitochondrial ribosomal protein S12)
- MTF1 (metal regulatory transcription factor 1)
- MYL4 (myosin light chain 4)
- MYOF (myoferlin)
- MZT2B (mitotic spindle organizing protein 2B)
- NAG18
- NDRG1 (N-myc downstream regulated 1)
- NDRG4 (NDRG family member 4)
- NFKBIB (NFKB inhibitor beta)
- NLRX1 (NLR family member X1)
- NXPH4 (neurexophilin 4)
- OAS2 (2'-5'-oligoadenylate synthetase 2)
- OR1D2 (olfactory receptor family 1 subfamily D member 2)
- PARVB (parvin beta)
- PBXIP1 (PBX homeobox interacting protein 1)
- PC (pyruvate carboxylase)
- PCGF2 (polycomb group ring finger 2)
- PEX14 (peroxisomal biogenesis factor 14)
- PIDD1 (p53-induced death domain protein 1)
- PLA2G10 (phospholipase A2 group X)
- PMAIP1 (phorbol-12-myristate-13-acetate-induced protein 1)
- POFUT1 (protein O-fucosyltransferase 1)
- POMT2 (protein O-mannosyltransferase 2)
- PRDX2 (peroxiredoxin 2)
- PRMT2 (protein arginine methyltransferase 2)
- PRODH (proline dehydrogenase 1)
- RHBDF2 (rhomboid 5 homolog 2)
- RPS3A (ribosomal protein S3A)
- RSU1 (Ras suppressor protein 1)
- SBNO2 (strawberry notch homolog 2)
- SCAMP1 (secretory carrier membrane protein 1)
- SCARB1 (scavenger receptor class B member 1)
- SERPINF1 (serpin family F member 1)
- SH3BP2 (SH3 domain binding protein 2)
- SIRT3 (sirtuin 3)
- SMR3A (submaxillary gland androgen regulated protein 3A)
- SND1-IT1 (SND1 intronic transcript 1)
- SOCS2 (suppressor of cytokine signaling 2)
- STAG3L1 (STAG3 cohesin complex component like 1 (pseudogene))
- TBC1D4 (TBC1 domain family member 4)
- TENT5C (terminal nucleotidyltransferase 5C)
- TGFB2 (transforming growth factor beta 2)
- TMT1A (thiol methyltransferase 1A)
- VPS9D1 (VPS9 domain containing 1)
- WLS (Wnt ligand secretion mediator)
- ZBTB48 (zinc finger and BTB domain containing 48)
- ZHX3 (zinc fingers and homeoboxes 3)
- ZNF350 (zinc finger protein 350)
- ZNF492 (zinc finger protein 492)
- ZNF589 (zinc finger protein 589)
- ZNF821 (zinc finger protein 821)
- ZNF862 (zinc finger protein 862)

Decreased expression (99):
- FMO4 (flavin containing dimethylaniline monoxygenase 4)
- CDK20 (cyclin dependent kinase 20)
- ZBTB6 (zinc finger and BTB domain containing 6)
- LMBR1L (limb development membrane protein 1 like)
- H2AC18 (H2A clustered histone 18)
- KRI1 (KRI1 homolog)
- SALL2 (spalt like transcription factor 2)
- ZNF329 (zinc finger protein 329)
- PAFAH1B2 (platelet activating factor acetylhydrolase 1b catalytic subunit 2)
- SNX16 (sorting nexin 16)
- ATF6 (activating transcription factor 6)
- SLC35F6 (solute carrier family 35 member F6)
- BAX (BCL2 associated X, apoptosis regulator)
- FAM53B (family with sequence similarity 53 member B)
- SLC25A40 (solute carrier family 25 member 40)
- GTF2I (general transcription factor IIi)
- CHAF1B (chromatin assembly factor 1 subunit B)
- FOXC1 (forkhead box C1)
- DYNC2H1 (dynein cytoplasmic 2 heavy chain 1)
- LMBRD1 (LMBR1 domain containing 1)
- GUF1 (GTP binding elongation factor GUF1)
- OBI1 (ORC ubiquitin ligase 1)
- CLDND1 (claudin domain containing 1)
- CSGALNACT2 (chondroitin sulfate N-acetylgalactosaminyltransferase 2)
- CRABP1 (cellular retinoic acid binding protein 1)
- UBL4A (ubiquitin like 4A)
- SIRAL2 (SIR2 antiphage like 2)
- ETAA1 (ETAA1 activator of ATR kinase)
- MPC1 (mitochondrial pyruvate carrier 1)
- HOOK2 (hook microtubule tethering protein 2)
- ZNF180 (zinc finger protein 180)
- RCOR3 (REST corepressor 3)
- POMZP3 (POM121 and ZP3 fusion)
- TNKS2 (tankyrase 2)
- LYPLA2P1 (LYPLA2 pseudogene 1)
- ZNF675 (zinc finger protein 675)
- PRPH (peripherin)
- TRPC4AP (transient receptor potential cation channel subfamily C member 4 associated protein)
- CHMP7 (charged multivesicular body protein 7)
- LMNB1 (lamin B1)
- HSD17B1 (hydroxysteroid 17-beta dehydrogenase 1)
- TMEM230 (transmembrane protein 230)
- HS1BP3 (HCLS1 binding protein 3)
- GALK1 (galactokinase 1)
- TMEM184C (transmembrane protein 184C)
- BCCIP (BRCA2 and CDKN1A interacting protein)
- SF3B4 (splicing factor 3b subunit 4)
- MOCS3 (molybdenum cofactor synthesis 3)
- SSNA1 (SS nuclear autoantigen 1)
- TIMP2 (TIMP metallopeptidase inhibitor 2)
- TRAPPC14 (trafficking protein particle complex subunit 14)
- LRRC49 (leucine rich repeat containing 49)
- AAR2 (AAR2 splicing factor)
- SEMA4A (semaphorin 4A)
- ZNF816 (zinc finger protein 816)
- POLD4 (DNA polymerase delta 4, accessory subunit)
- GUCY1B2 (guanylate cyclase 1 soluble subunit beta 2 (pseudogene))
- IFI6 (interferon alpha inducible protein 6)
- DENND4A (DENN domain containing 4A)
- EHHADH (enoyl-CoA hydratase and 3-hydroxyacyl CoA dehydrogenase)
- AKAP12 (A-kinase anchoring protein 12)
- ZNF557 (zinc finger protein 557)
- NDUFAF7 (NADH:ubiquinone oxidoreductase complex assembly factor 7)
- ING1 (inhibitor of growth family member 1)
- RCBTB1 (RCC1 and BTB domain containing protein 1)
- EAF2 (ELL associated factor 2)
- EDC3 (enhancer of mRNA decapping 3)
- RIBC2 (RIB43A domain with coiled-coils 2)
- NPY5R (neuropeptide Y receptor Y5)
- C21orf91 (chromosome 21 open reading frame 91)
- SLC20A2 (solute carrier family 20 member 2)
- SYNGR3 (synaptogyrin 3)
- SEC22A (SEC22 homolog A, vesicle trafficking protein)
- TAF5L (TATA-box binding protein associated factor 5 like)
- CEP131 (centrosomal protein 131)
- DNAJC24 (DnaJ heat shock protein family (Hsp40) member C24)
- PLEKHA5 (pleckstrin homology domain containing A5)
- SIGIRR (single Ig and TIR domain containing)
- DNM1 (dynamin 1)
- ZNF124 (zinc finger protein 124)
- RAD51D (RAD51 paralog D)
- TRMT2A (tRNA methyltransferase 2A)
- CENPU (centromere protein U)
- ZNF8 (zinc finger protein 8)
- ERH (ERH mRNA splicing and mitosis factor)
- CBX7 (chromobox 7)
- TSPAN1 (tetraspanin 1)
- GOLGA8B (golgin A8 family member B)
- AKR1C3 (aldo-keto reductase family 1 member C3)
- MBTPS2 (membrane bound transcription factor peptidase, site 2)
- GPR87 (G protein-coupled receptor 87)
- ATG7 (autophagy related 7)
- PARPBP (PARP1 binding protein)
- HSPA2 (heat shock protein family A (Hsp70) member 2)
- BCL7C (BAF chromatin remodeling complex subunit BCL7C)
- PDSS2 (decaprenyl diphosphate synthase subunit 2)
- ITPKC (inositol-trisphosphate 3-kinase C)
- RWDD2A (RWD domain containing 2A)
- H2AC17 (H2A clustered histone 17)
